Organism: Homo sapiens
Source: Enrichr library LINCS L1000 Chem Pert
Set type: genes differentially expressed after treatment with a drug or compound
Resource: https://clue.io/

Up-regulated or higher (73):
ADRA1A, AGER, ANAPC5, APOBEC3A, APOBEC3B, ARHGAP19, ASAP2, BAHCC1, BBIP1, CDK10, CHCHD7, CHRNA2, CLCNKB, COCH, CTBP2, CTRB2, CYP1A2, DCAF6, DLGAP1, DTNA, DTX2, ESR1, FBLN2, FBXO24, FRMPD1,
GABRP, GNAI3, HAVCR1, HAX1, HBB, HOOK2, HSPG2, HTR3A, HTR5A, IDH3A, IER3IP1, IL22RA1, IQCH, ITGA4, KBTBD11, KRT31, LETM1, LPCAT4, MPP3, NOX4, NPHS1, NUP133, OPRM1, OR10J1, P2RY14,
P2RY2, PATJ, PCMT1, POU3F2, PPID, PRDM5, PTPN13, RAB14, RBCK1, RETSAT, RIPOR1, RRN3, SMC3, WSB1, WWC2, YWHAH-AS1, ZFAND5, ZNF783, ZNF787, ZNF79, ZNHIT2, ZNHIT3, ZNHIT6

Down-regulated or lower (123):
- A1CF (APOBEC1 complementation factor)
- ABCA1 (ATP binding cassette subfamily A member 1)
- ABCA5 (ATP binding cassette subfamily A member 5)
- ABCA6 (ATP binding cassette subfamily A member 6)
- ABCC3 (ATP binding cassette subfamily C member 3)
- ABCF1 (ATP binding cassette subfamily F member 1)
- ACAT1 (acetyl-CoA acetyltransferase 1)
- ACTB (actin beta)
- AK2 (adenylate kinase 2)
- ALDH18A1 (aldehyde dehydrogenase 18 family member A1)
- ANP32A (acidic nuclear phosphoprotein 32 family member A)
- ANXA4 (annexin A4)
- AP3S2 (adaptor related protein complex 3 subunit sigma 2)
- APOC4 (apolipoprotein C4)
- APOO (apolipoprotein O)
- AQP1 (aquaporin 1 (Colton blood group))
- ARHGAP25 (Rho GTPase activating protein 25)
- ARHGAP32 (Rho GTPase activating protein 32)
- ARID5B (AT-rich interaction domain 5B)
- ARIH2 (ariadne RBR E3 ubiquitin protein ligase 2)
- ARL4D (ARF like GTPase 4D)
- ARPP19 (cAMP regulated phosphoprotein 19)
- ASB1 (ankyrin repeat and SOCS box containing 1)
- ASGR2 (asialoglycoprotein receptor 2)
- ASH1L (ASH1 like histone lysine methyltransferase)
- ASPHD1 (aspartate beta-hydroxylase domain containing 1)
- AUP1 (AUP1 lipid droplet regulating VLDL assembly factor)
- BAD (BCL2 associated agonist of cell death)
- BMS1 (BMS1 ribosome biogenesis factor)
- BNC2 (basonuclin zinc finger protein 2)
- BRCA2 (BRCA2 DNA repair associated)
- BSPRY (B-box and SPRY domain containing)
- BTG3 (BTG anti-proliferation factor 3)
- CACNB1 (calcium voltage-gated channel auxiliary subunit beta 1)
- CALCOCO1 (calcium binding and coiled-coil domain 1)
- CARMIL1 (capping protein regulator and myosin 1 linker 1)
- CASKIN2 (CASK interacting protein 2)
- CASP3 (caspase 3)
- CBFB (core-binding factor subunit beta)
- CBR3 (carbonyl reductase 3)
- CCL5 (C-C motif chemokine ligand 5)
- CD163 (CD163 molecule)
- CD84 (CD84 molecule)
- CDC45 (cell division cycle 45)
- CDH1 (cadherin 1)
- CDK1 (cyclin dependent kinase 1)
- CDKN1C (cyclin dependent kinase inhibitor 1C)
- CHI3L1 (chitinase 3 like 1)
- CHIC2 (cysteine rich hydrophobic domain 2)
- CIAO3 (cytosolic iron-sulfur assembly component 3)
- CLEC16A (C-type lectin domain containing 16A)
- COL9A2 (collagen type IX alpha 2 chain)
- COPZ2 (coat protein complex I subunit zeta 2)
- CTRL (chymotrypsin like)
- CUL4B (cullin 4B)
- CYLD (CYLD lysine 63 deubiquitinase)
- CYRIA (CYFIP related Rac1 interactor A)
- DAXX (death domain associated protein)
- DEGS1 (delta 4-desaturase, sphingolipid 1)
- DHPS (deoxyhypusine synthase)
- DLAT (dihydrolipoamide S-acetyltransferase)
- DLEC1 (DLEC1 cilia and flagella associated protein)
- DNAJA3 (DnaJ heat shock protein family (Hsp40) member A3)
- DNAJC9 (DnaJ heat shock protein family (Hsp40) member C9)
- DNM1 (dynamin 1)
- DSG2 (desmoglein 2)
- EED (embryonic ectoderm development)
- EIF4E2 (eukaryotic translation initiation factor 4E family member 2)
- ELAC1 (elaC ribonuclease Z 1)
- ELF5 (E74 like ETS transcription factor 5)
- EML3 (EMAP like 3)
- EXOC3 (exocyst complex component 3)
- FAM135A (family with sequence similarity 135 member A)
- FAM13A (family with sequence similarity 13 member A)
- FBXL12 (F-box and leucine rich repeat protein 12)
- FGFR2 (fibroblast growth factor receptor 2)
- FKBPL (FKBP prolyl isomerase like)
- FXYD5 (FXYD domain containing ion transport regulator 5)
- GABRR2 (gamma-aminobutyric acid type A receptor subunit rho2)
- GATA3 (GATA binding protein 3)
- GHRH (growth hormone releasing hormone)
- GNPDA1 (glucosamine-6-phosphate deaminase 1)
- GTF2E2 (general transcription factor IIE subunit 2)
- HCG4B (HLA complex group 4B)
- HEG1 (heart development protein with EGF like domains 1)
- HFE (homeostatic iron regulator)
- HIKESHI (heat shock protein nuclear import factor hikeshi)
- HMG20B (high mobility group 20B)
- HSPH1 (heat shock protein family H (Hsp110) member 1)
- ICAM3 (intercellular adhesion molecule 3)
- IGFBP1 (insulin like growth factor binding protein 1)
- IGHM (immunoglobulin heavy constant mu)
- INPP1 (inositol polyphosphate-1-phosphatase)
- IQGAP1 (IQ motif containing GTPase activating protein 1)
- JADE2 (jade family PHD finger 2)
- JMJD6 (jumonji domain containing 6, arginine demethylase and lysine hydroxylase)
- KLHL21 (kelch like family member 21)
- MELK (maternal embryonic leucine zipper kinase)
- NALF2 (NALCN channel auxiliary factor 2)
- NOP16 (NOP16 nucleolar protein)
- NRG1 (neuregulin 1)
- PAK6 (p21 (RAC1) activated kinase 6)
- PLSCR3 (phospholipid scramblase 3)
- PRDX6 (peroxiredoxin 6)
- PSMD2 (proteasome 26S subunit ubiquitin receptor, non-ATPase 2)
- PTK2B (protein tyrosine kinase 2 beta)
- PXDC1 (PX domain containing 1)
- RAB27A (RAB27A, member RAS oncogene family)
- RAB3GAP1 (RAB3 GTPase activating protein catalytic subunit 1)
- RHOV (ras homolog family member V)
- RXYLT1 (ribitol xylosyltransferase 1)
- SKIC2 (SKI2 subunit of superkiller complex)
- SLC25A14 (solute carrier family 25 member 14)
- SMNDC1 (survival motor neuron domain containing 1)
- STAT5B (signal transducer and activator of transcription 5B)
- TFDP1 (transcription factor Dp-1)
- TIMCC (TIM double twin CX3C motif chaperone)
- TMCO1 (transmembrane and coiled-coil domains 1)
- TRPM3 (transient receptor potential cation channel subfamily M member 3)
- USP14 (ubiquitin specific peptidase 14)
- WNT6 (Wnt family member 6)
- ZMIZ1 (zinc finger MIZ-type containing 1)
- ZNF586 (zinc finger protein 586)

Set: CPC004 HEPG2 6H-doxorubicin-10.0
